Organism: Homo sapiens
Source: Harmonizome dataset LINCS L1000 CMAP Signatures of Differentially Expressed Genes for Small Molecules
Set type: small molecule perturbation
Association: gene-small molecule associations by differential expression of gene following small molecule perturbation
Measurement: gene expression by L1000 assay

Increased expression (48):
1060P11.3, ABHD4, AK1, AKR1B10, AKR1C1, AKR1C2, AKR1C3, ALDH3A1, ALDH3A2, BAG3, BIN1, CD55, CHI3L1, CPM, CTSL, CXCL13, DDIT4, DNTTIP2, FOSL1, FTH1, GCLM, GIMAP4, GMPR, GOLM1, GPX2,
GSTP1, HMOX1, HPSE, HSPA1A, HSPA6, HTATIP2, LMO4, LOX, LPAR1, ME1, NQO1, NQO2, PIR, RPS6KA2, SCPEP1, SERPINH1, SFN, SLC6A8, SLC7A11, TALDO1, TXNRD1, TYMP, UCHL1

Decreased expression (44):
ACTG2, AREG, BEX1, C7, CCND1, CDCA4, CHN2, CPA3, DDX21, EREG, FBXO11, GATM, GRB14, IER3, IFITM1, IFITM2, IGF1, IGFBP7, ISG15, KANK2, LEPR, LGALS1, MAGEA3, MAGEA6, MAN1C1,
MT2A, OLFM4, PLAT, PNMA8A, QPRT, RBP1, RGS13, RPIA, RRS1, SERPINA3, SLC27A2, SORL1, SPRED2, TF, TFF1, TGFBR2, TNS3, TUBB, VCAN

Gene list: BRD-K61033289_15-Deoxy-?12,14-prostaglandin J2_HEPG2_6.0_h_10.0_um
